Organism: Homo sapiens
Source: Enrichr library Proteomics Drug Atlas 2023
Set type: proteins whose abundance changes after treatment with a compound
Resource: https://www.nature.com/articles/s41587-022-01539-0

Up-regulated or higher (145):
- MAGEA2 (MAGE family member A2)
- GLMP (glycosylated lysosomal membrane protein)
- RPL30 (ribosomal protein L30)
- E2F8 (E2F transcription factor 8)
- SNTB1 (syntrophin beta 1)
- SLC26A11 (solute carrier family 26 member 11)
- PPP1R16A (protein phosphatase 1 regulatory subunit 16A)
- METTL22 (methyltransferase 22, Kin17 lysine)
- HYPK (huntingtin interacting protein K)
- MAT1A (methionine adenosyltransferase 1A)
- CCSAP (centriole, cilia and spindle associated protein)
- ZNF367 (zinc finger protein 367)
- NAF1 (nuclear assembly factor 1 ribonucleoprotein)
- MAT2A (methionine adenosyltransferase 2A)
- DES (desmin)
- ZNF124 (zinc finger protein 124)
- ANKS6 (ankyrin repeat and sterile alpha motif domain containing 6)
- KCTD12 (potassium channel tetramerization domain containing 12)
- MALSU1 (mitochondrial assembly of ribosomal large subunit 1)
- TRIM28 (tripartite motif containing 28)
- RHOT2 (ras homolog family member T2)
- TWSG1 (twisted gastrulation BMP signaling modulator 1)
- ARHGEF39 (Rho guanine nucleotide exchange factor 39)
- MTCH2 (mitochondrial carrier 2)
- ZNF696 (zinc finger protein 696)
- TMEM184B (transmembrane protein 184B)
- NEIL3 (nei like DNA glycosylase 3)
- AKT1S1 (AKT1 substrate 1)
- ZNF264 (zinc finger protein 264)
- CENPK (centromere protein K)
- ATG3 (autophagy related 3)
- MYO15A (myosin XVA)
- RPS21 (ribosomal protein S21)
- B2M (beta-2-microglobulin)
- ODC1 (ornithine decarboxylase 1)
- RRP7A (ribosomal RNA processing 7 homolog A)
- HNRNPA1 (heterogeneous nuclear ribonucleoprotein A1)
- JRKL (JRK like)
- ARMC7 (armadillo repeat containing 7)
- KMT2C (lysine methyltransferase 2C)
- QTMAN (queuosine-tRNA mannosyltransferase)
- MRPL46 (mitochondrial ribosomal protein L46)
- TMEM237 (transmembrane protein 237)
- GLI4 (GLI family zinc finger 4)
- CIAO2B (cytosolic iron-sulfur assembly component 2B)
- COX19 (cytochrome c oxidase assembly factor COX19)
- PRDM4 (PR/SET domain 4)
- MTR (5-methyltetrahydrofolate-homocysteine methyltransferase)
- WDR20 (WD repeat domain 20)
- NFE2L1 (NFE2 like bZIP transcription factor 1)
- TOMM40L (translocase of outer mitochondrial membrane 40 like)
- MICOS10 (mitochondrial contact site and cristae organizing system subunit 10)
- POLA2 (DNA polymerase alpha 2, accessory subunit)
- HECW2 (HECT, C2 and WW domain containing E3 ubiquitin protein ligase 2)
- CCNYL1 (cyclin Y like 1)
- TRMT61A (tRNA methyltransferase 61A)
- BCL2L12 (BCL2 like 12)
- ZNF664 (zinc finger protein 664)
- COMMD2 (COMM domain containing 2)
- SETDB2 (SET domain bifurcated histone lysine methyltransferase 2)
- XBP1 (X-box binding protein 1)
- ID1 (inhibitor of DNA binding 1)
- SLC43A3 (solute carrier family 43 member 3)
- COPS6 (COP9 signalosome subunit 6)
- TOMM5 (translocase of outer mitochondrial membrane 5)
- RNF114 (ring finger protein 114)
- MFGE8 (milk fat globule EGF and factor V/VIII domain containing)
- LMX1B (LIM homeobox transcription factor 1 beta)
- NOVA1 (NOVA alternative splicing regulator 1)
- NMU (neuromedin U)
- TMSB10 (thymosin beta 10)
- CRAT (carnitine O-acetyltransferase)
- RPL26L1 (ribosomal protein L26 like 1)
- TIMM10B (translocase of inner mitochondrial membrane 10B)
- FKBP4 (FKBP prolyl isomerase 4)
- GXYLT1 (glucoside xylosyltransferase 1)
- FOSB (FosB proto-oncogene, AP-1 transcription factor subunit)
- CHCHD4 (coiled-coil-helix-coiled-coil-helix domain containing 4)
- MMADHC (metabolism of cobalamin associated D)
- AURKAIP1 (aurora kinase A interacting protein 1)
- CDC25C (cell division cycle 25C)
- YAE1 (YAE1 maturation factor of ABCE1)
- RPLP2 (ribosomal protein lateral stalk subunit P2)
- GSTZ1 (glutathione S-transferase zeta 1)
- PPTC7 (protein phosphatase targeting COQ7)
- CCDC47 (coiled-coil domain containing 47)
- ACD (ACD shelterin complex subunit and telomerase recruitment factor)
- SAXO6 (stabilizer of axonemal microtubules 6)
- SF3B5 (splicing factor 3b subunit 5)
- LBR (lamin B receptor)
- PPP1R2 (protein phosphatase 1 regulatory inhibitor subunit 2)
- NAV1 (neuron navigator 1)
- SOD1 (superoxide dismutase 1)
- POLE3 (DNA polymerase epsilon 3, accessory subunit)
- FBXO42 (F-box protein 42)
- SNRNP35 (small nuclear ribonucleoprotein U11/U12 subunit 35)
- DRC4 (dynein regulatory complex subunit 4)
- ARID5B (AT-rich interaction domain 5B)
- SUMO1 (small ubiquitin like modifier 1)
- NIN (ninein)
- KIF3A (kinesin family member 3A)
- CDC42EP1 (CDC42 effector protein 1)
- SLC3A2 (solute carrier family 3 member 2)
- UBE2C (ubiquitin conjugating enzyme E2 C)
- ACVR2A (activin A receptor type 2A)
- UTP23 (UTP23 small subunit processome component)
- TTLL4 (tubulin tyrosine ligase like 4)
- RPL37A (ribosomal protein L37a)
- CCT2 (chaperonin containing TCP1 subunit 2)
- FBRSL1 (fibrosin like 1)
- CKAP4 (cytoskeleton associated protein 4)
- GATC (glutamyl-tRNA amidotransferase subunit C)
- STK17A (serine/threonine kinase 17a)
- MOCOS (molybdenum cofactor sulfurase)
- PSMB1 (proteasome 20S subunit beta 1)
- POLR1D (RNA polymerase I and III subunit D)
- ADCK1 (aarF domain containing kinase 1)
- TPM2 (tropomyosin 2)
- ZRANB1 (zinc finger RANBP2-type containing 1)
- KIAA0586 (KIAA0586)
- SLC25A29 (solute carrier family 25 member 29)
- TAF11 (TATA-box binding protein associated factor 11)
- RNF220 (ring finger protein 220)
- MCM4 (minichromosome maintenance complex component 4)
- DOHH (deoxyhypusine hydroxylase)
- ERH (ERH mRNA splicing and mitosis factor)
- MYCBP (MYC binding protein)
- HELQ (helicase, POLQ like)
- TAF1L (TATA-box binding protein associated factor 1 like)
- GLO1 (glyoxalase I)
- MAZ (MYC associated zinc finger protein)
- SET (SET nuclear proto-oncogene)
- EEF1B2 (eukaryotic translation elongation factor 1 beta 2)
- ATP5PB (ATP synthase peripheral stalk-membrane subunit b)
- DIPK1B (divergent protein kinase domain 1B)
- NECTIN3 (nectin cell adhesion molecule 3)
- AGAP1 (ArfGAP with GTPase domain, ankyrin repeat and PH domain 1)
- COA7 (cytochrome c oxidase assembly factor 7)
- ATP5PF (ATP synthase peripheral stalk subunit F6)
- F3 (coagulation factor III, tissue factor)
- PRR3 (proline rich 3)
- TUBAL3 (tubulin alpha like 3)
- SERPINC1 (serpin family C member 1)
- BBS10 (Bardet-Biedl syndrome 10)
- S100A6 (S100 calcium binding protein A6)

Down-regulated or lower (147):
CSNK1A1L, HECW1, EED, LRP1, NAV3, FHIT, ASIC1, ITGB3BP, NT5C3B, ZNF446, ALKBH5, AXIN2, ANXA6, CNTN1, MEGF8, SLC25A46, NR4A2, B4GALT3, AGPAT2, SYTL2, ERBB4, GJC1, MPZL2, NLRC3, LINGO1,
GAS2L3, BMP4, CAND2, ROGDI, SVBP, VTN, SOX12, LAMA3, FBXL8, CES3, TGFB1I1, PRRX2, DNAH1, RMI2, PUS10, IFIT1, PDK2, ETNK2, NHEJ1, TMEM62, CCAR2, ZNF436, PIP4P2, TRIML2, TFPI,
DOLPP1, PPIE, TMEM219, CLTCL1, PDE2A, ARHGEF3, TACSTD2, WIPI1, CBX7, EGR1, ZNF430, SLC16A6, FOXJ2, LRFN3, KLF13, LTBR, MAPDA, PLEKHA3, HECA, BAIAP2, SERPINI1, CYBRD1, RNF6, FBLIM1, LRIG2,
TSPAN9, DUS4L, ULK1, CHKB, DSE, IRF9, ZNF823, CTNND2, LDHD, PLAUR, PPP2R5C, MCM9, ADGRA3, IL13RA1, DGCR2, CYB5D2, GPAM, EMP3, TTLL7, UBTD2, SNX13, ARSK, VWDE, GALNT5, HIVEP1,
FBXO17, FN1, GAS2L1, RNASE4, MISP3, KHK, ZNF805, TNNC2, DHRS2, FAN1, SLC43A2, USP27X, TMEM263, VMA21, TMEM185B, FLII, S100A5, CPE, MKNK2, YIPF1, HGH1, RAP2C, FGFBP1, ZFP36, SH3BGRL2,
DOCK4, TIAM2, CDK18, NDUFB5, GNPTAB, SC5D, RBL2, SGSM1, TNFRSF6B, ATOX1, POMGNT1, KDELR3, DST, HBA1, FDXACB1, DNM1L, MGST1, RASSF2, ALDH1A1, TMCC3, KANK3, LASP1

Set: Navarixin
